# BRD-K89329876_-666_MCF7_24.0_h_40.0_um

Organism: Homo sapiens
Source: Harmonizome dataset LINCS L1000 CMAP Signatures of Differentially Expressed Genes for Small Molecules
Set type: small molecule perturbation
Association: gene-small molecule associations by differential expression of gene following small molecule perturbation
Measurement: gene expression by L1000 assay

Increased expression (26):
- 1060P11.3
- CAPN2 (calpain 2)
- CAST (calpastatin)
- CDA (cytidine deaminase)
- CDKN1A (cyclin dependent kinase inhibitor 1A)
- DENND2B (DENN domain containing 2B)
- FOSL1 (FOS like 1, AP-1 transcription factor subunit)
- GLRX (glutaredoxin)
- H1-2 (H1.2 linker histone, cluster member)
- H2BC21 (H2B clustered histone 21)
- H2BC5 (H2B clustered histone 5)
- HMG20B (high mobility group 20B)
- HPGD (15-hydroxyprostaglandin dehydrogenase)
- IER5 (immediate early response 5)
- MALL (mal, T cell differentiation protein like)
- ME1 (malic enzyme 1)
- MLPH (melanophilin)
- MTSS1 (MTSS I-BAR domain containing 1)
- PDLIM1 (PDZ and LIM domain 1)
- PERP (p53 apoptosis effector related to PMP22)
- PHLDA2 (pleckstrin homology like domain family A member 2)
- S100A10 (S100 calcium binding protein A10)
- SESN1 (sestrin 1)
- ST6GALNAC2 (ST6 N-acetylgalactosaminide alpha-2,6-sialyltransferase 2)
- TPSAB1 (tryptase alpha/beta 1)
- ZMAT3 (zinc finger matrin-type 3)

Decreased expression (38):
ACAT1, ATAD2, AURKB, C1orf54, CCNE2, CDC45, CDK1, CENPN, CKS1B, CXCL12, DSCC1, DTL, EIF5A, FANCI, FKBP5, GINS1, GINS2, GUCY1A1, HAT1, IL1R1, KIF11, MAD2L1, MELK, MKI67, MYH10,
NCAPH, NDC80, NPY, NUSAP1, OIP5, PRIM1, PRKACB, RRM2, SMC2, SPC25, TFPI2, TOP2A, UBE2C
